Set: CRCGN015_HEPG2_48H:I15
Species: Homo sapiens
Database: Harmonizome dataset Carcinogenome Chemical Perturbation Carcinogenicity Signatures
Description: toluene diisocyanate 11.31 um perturbation at 48 h in HEPG2 (Carcinogenome)
Set type: small molecule perturbation
Association: gene-small molecule perturbation associations by differential expression of gene following small molecule perturbation
Measurement: gene expression by L1000 assay

Increased expression (5):
ST3GAL5, EAPP, C2CD2, STIMATE, LRPAP1

Decreased expression (10):
- COG7 (component of oligomeric golgi complex 7)
- MAFF (MAF bZIP transcription factor F)
- MT1X (metallothionein 1X)
- COL21A1 (collagen type XXI alpha 1 chain)
- SMC1A (structural maintenance of chromosomes 1A)
- POLR3E (RNA polymerase III subunit E)
- TRIM56 (tripartite motif containing 56)
- IGF2 (insulin like growth factor 2)
- FLCN (folliculin)
- CHAD (chondroadherin)
